# LJP007 HEPG2 24H-HG-14-8-02-10

Organism: Homo sapiens
Source: Enrichr library LINCS L1000 Chem Pert
Set type: genes differentially expressed after treatment with a drug or compound
Resource: https://clue.io/

Up-regulated or higher (82):
- ABHD4 (abhydrolase domain containing 4, N-acyl phospholipase B)
- ADAM12 (ADAM metallopeptidase domain 12)
- ADGRL4 (adhesion G protein-coupled receptor L4)
- AKR1B10 (aldo-keto reductase family 1 member B10)
- ANXA1 (annexin A1)
- AOC1 (amine oxidase copper containing 1)
- BBOX1 (gamma-butyrobetaine hydroxylase 1)
- BHLHE41 (basic helix-loop-helix family member e41)
- CD59 (CD59 molecule (CD59 blood group))
- CD93 (CD93 molecule)
- CDH5 (cadherin 5)
- CHI3L1 (chitinase 3 like 1)
- CHIC2 (cysteine rich hydrophobic domain 2)
- CPT1A (carnitine palmitoyltransferase 1A)
- CTSL (cathepsin L)
- CTTN (cortactin)
- CXCL8 (C-X-C motif chemokine ligand 8)
- DHRS3 (dehydrogenase/reductase 3)
- EPHB2 (EPH receptor B2)
- ERG (ETS transcription factor ERG)
- FABP4 (fatty acid binding protein 4)
- FOSL1 (FOS like 1, AP-1 transcription factor subunit)
- FOXO1 (forkhead box O1)
- FTH1 (ferritin heavy chain 1)
- GREM1 (gremlin 1, DAN family BMP antagonist)
- HBP1 (HMG-box transcription factor 1)
- HMGCS1 (3-hydroxy-3-methylglutaryl-CoA synthase 1)
- HMGCS2 (3-hydroxy-3-methylglutaryl-CoA synthase 2)
- HMOX1 (heme oxygenase 1)
- HTATIP2 (HIV-1 Tat interactive protein 2)
- IFI16 (interferon gamma inducible protein 16)
- IFI27 (interferon alpha inducible protein 27)
- IGF1R (insulin like growth factor 1 receptor)
- IL7R (interleukin 7 receptor)
- ISG20 (interferon stimulated exonuclease gene 20)
- KYNU (kynureninase)
- LAMA4 (laminin subunit alpha 4)
- LRP10 (LDL receptor related protein 10)
- LY75 (lymphocyte antigen 75)
- LYN (LYN proto-oncogene, Src family tyrosine kinase)
- MAFF (MAF bZIP transcription factor F)
- MARCHF3 (membrane associated ring-CH-type finger 3)
- MDK (midkine)
- MME (membrane metalloendopeptidase)
- MMP3 (matrix metallopeptidase 3)
- MT1E (metallothionein 1E)
- MT1H (metallothionein 1H)
- MT1HL1 (metallothionein 1H like 1)
- MT1M (metallothionein 1M)
- MT2A (metallothionein 2A)
- NNMT (nicotinamide N-methyltransferase)
- PDZK1IP1 (PDZK1 interacting protein 1)
- PECAM1 (platelet and endothelial cell adhesion molecule 1)
- PIR (pirin)
- PODXL (podocalyxin like)
- PROM1 (prominin 1)
- PTGS1 (prostaglandin-endoperoxide synthase 1)
- RARRES1 (retinoic acid receptor responder 1)
- RASGRP1 (RAS guanyl releasing protein 1)
- RCN1 (reticulocalbin 1)
- SERPINE1 (serpin family E member 1)
- SFRP4 (secreted frizzled related protein 4)
- SHC1 (SHC adaptor protein 1)
- SLC67A1 (solute carrier family 67 member 1)
- SLC7A11 (solute carrier family 7 member 11)
- SMAD3 (SMAD family member 3)
- SOX17 (SRY-box transcription factor 17)
- SQSTM1 (sequestosome 1)
- STC1 (stanniocalcin 1)
- TAC1 (tachykinin precursor 1)
- TFAP2B (transcription factor AP-2 beta)
- TMEM140 (transmembrane protein 140)
- TNFAIP2 (TNF alpha induced protein 2)
- TRBC1 (T cell receptor beta constant 1)
- TRD (T cell receptor delta locus)
- TRDV3 (T cell receptor delta variable 3)
- TSC22D1 (TSC22 domain family member 1)
- TXNRD1 (thioredoxin reductase 1)
- VWF (von Willebrand factor)
- XIST (X inactive specific transcript)
- ZFAND5 (zinc finger AN1-type containing 5)
- ZYX (zyxin)

Down-regulated or lower (82):
- ALDH3A2 (aldehyde dehydrogenase 3 family member A2)
- ALOX5 (arachidonate 5-lipoxygenase)
- AMIGO2 (adhesion molecule with Ig like domain 2)
- ANXA3 (annexin A3)
- ATP5F1C (ATP synthase F1 subunit gamma)
- BIRC5 (baculoviral IAP repeat containing 5)
- C7 (complement C7)
- CADM1 (cell adhesion molecule 1)
- CAPN3 (calpain 3)
- CAST (calpastatin)
- CCNA2 (cyclin A2)
- CCNB2 (cyclin B2)
- CCND1 (cyclin D1)
- CD24 (CD24 molecule)
- CDC20 (cell division cycle 20)
- CDK1 (cyclin dependent kinase 1)
- CHN2 (chimerin 2)
- CKAP4 (cytoskeleton associated protein 4)
- COL1A2 (collagen type I alpha 2 chain)
- COL3A1 (collagen type III alpha 1 chain)
- COL4A3 (collagen type IV alpha 3 chain)
- COL4A6 (collagen type IV alpha 6 chain)
- CPA3 (carboxypeptidase A3)
- CTSC (cathepsin C)
- CXADR (CXADR cell adhesion molecule)
- DCN (decorin)
- DDX3Y (DEAD-box helicase 3 Y-linked)
- DLK1 (delta like non-canonical Notch ligand 1)
- ELP1 (elongator acetyltransferase complex subunit 1)
- ENC1 (ectodermal-neural cortex 1)
- FCGRT (Fc gamma receptor and transporter)
- FERMT1 (FERM domain containing kindlin 1)
- FHL1 (four and a half LIM domains 1)
- FLRT3 (fibronectin leucine rich transmembrane protein 3)
- FST (follistatin)
- GALNT3 (polypeptide N-acetylgalactosaminyltransferase 3)
- GDI2 (GDP dissociation inhibitor 2)
- GNAS (GNAS complex locus)
- GPI (glucose-6-phosphate isomerase)
- GSTM3 (glutathione S-transferase mu 3)
- HMGA2 (high mobility group AT-hook 2)
- HOPX (HOP homeobox)
- HPGD (15-hydroxyprostaglandin dehydrogenase)
- KDELR2 (KDEL endoplasmic reticulum protein retention receptor 2)
- KIT (KIT proto-oncogene, receptor tyrosine kinase)
- KPNA2 (karyopherin subunit alpha 2)
- LRRC17 (leucine rich repeat containing 17)
- LTF (lactotransferrin)
- LUM (lumican)
- MAGED1 (MAGE family member D1)
- MAL (mal, T cell differentiation protein (MAL blood group))
- MBP (myelin basic protein)
- MKNK1 (MAPK interacting serine/threonine kinase 1)
- MS4A3 (membrane spanning 4-domains A3)
- NXN (nucleoredoxin)
- OPN3 (opsin 3)
- PHKA1 (phosphorylase kinase regulatory subunit alpha 1)
- PLK1 (polo like kinase 1)
- PTGDS (prostaglandin D2 synthase)
- PTPRK (protein tyrosine phosphatase receptor type K)
- RIN2 (Ras and Rab interactor 2)
- RPS4Y1 (ribosomal protein S4 Y-linked 1)
- RRBP1 (ribosome binding protein 1)
- SEMA3C (semaphorin 3C)
- SEPHS1 (selenophosphate synthetase 1)
- SERPINF1 (serpin family F member 1)
- SET (SET nuclear proto-oncogene)
- SIK1 (salt inducible kinase 1)
- SLC24A3 (solute carrier family 24 member 3)
- SMYD3 (SET and MYND domain containing 3)
- SNCA (synuclein alpha)
- SNHG14 (small nucleolar RNA host gene 14)
- SPARC (secreted protein acidic and cysteine rich)
- SPINK1 (serine peptidase inhibitor Kazal type 1)
- TPD52L1 (TPD52 like 1)
- TSPAN13 (tetraspanin 13)
- TUBB (tubulin beta class I)
- TXNIP (thioredoxin interacting protein)
- TYMS (thymidylate synthetase)
- UBE2C (ubiquitin conjugating enzyme E2 C)
- VSIG4 (V-set and immunoglobulin domain containing 4)
- YME1L1 (YME1 like 1 ATPase)
